Organism: Homo sapiens
Source: Harmonizome dataset RummaGEO Gene Perturbation Signatures
Set type: gene perturbation
Association: gene-gene perturbation associations by differential expression of genes across RNA-seq samples from NCBI GEO
Measurement: gene expression by RNA-seq

Increased expression (812):
PCDHGC3, DPYD, LOC102724560, PFKL, PLIN4, ZNF277, ID1, BTG1, CYP2R1, PTGFR, TBC1D20, ZBED3, CPNE8, TCEAL9, NFE2L1, CCDC28A, CDK17, RPLP1, ERVMER34-1, CD5, P2RX6, CSNK1A1, CLDND1, NIBAN2, CDPF1,
NRG1, ATP6V0A2, STC1, C14orf132, PCDHGC4, P3H2, PSG1, ST6GAL2, IGF2BP2, PTGS2, NAALADL2, FYN, PLD3, SFSWAP, TFAP2A, PDE3A, JAKMIP2, CCDC188, NDRG1, DIABLO, CEP97, SURF1, IRAG2, ITGA5, METTL22,
DRC9, DDIT4, MYH9, SLC6A16, MRPL58, LCA5, FAM3B, OSBPL6, ANXA2, DENR, NEDD4, GTPBP2, SLC2A3, DNAJC18, PYCR1, DPT, CAV1, TBC1D3G, NIPAL1, HLA-A, GREB1, GNAI1, COQ5, GPR37, STYK1,
CFAP43, SLC1A5, MMP16, TFDP3, SLC7A5, TFPI2, SERPINI1, FAM216A, RSL24D1, PUS1, NALF1, FMR1NB, ALG13, TCEAL8, TWIST1, ERCC6, MCOLN3, TLR6, PNPLA2, ATP2C2, SHROOM4, UST, EMC1, GBP5, TOM1L1,
APBB1IP, PDGFC, CLEC1A, CXXC5, PAGE1, PGM1, DPYSL2, KDR, TCEAL4, PDIA3, APLP2, PDZD11, APOBEC3D, ENDOD1, CD79B, CD2, PPARA, SLC45A1, PPT1, FANCF, SYNGAP1, OR4N4, PCDH10, HSPA9, SCRN2,
STEAP1, PCYT2, MBTPS1, VAV3, APP, NETO1, VWDE, PYGB, PCDHGA11, STXBP6, NUDT10, COL19A1, TOX, TMEM254, PTPN13, ZCRB1, SNRNP35, SLFN5, NCAM1, METAP1, CHAC1, FBXO40, ARHGAP44, SPRED1, SPANXA2,
RAB36, FMO4, HERC6, STMND1, ESRP1, GAP43, CLIP4, RYR2, THSD7B, NBDY, SLTM, MARCHF8, LAMA2, HOMER2, SCG2, RHBDD1, UBLCP1, RASSF8, CHMP6, MOXD1, CTNNA1, INO80C, MTTP, MCCC1, PTPRK,
VSIG2, PIK3AP1, HMX2, ITGB1, CLBA1, IGFBP3, PNMA5, KCNC4, SLC20A1, PWWP3B, ADGRD1, PKIA, ANGPT4, STK17B, LARS1, PCDH9, LINGO2, HES7, CHSY3, SASH1, POU4F1, DSE, ACACA, GABRG3, RCOR2,
SNCA, NUPR1, ANK3, SARS1, UBE2L6, ULBP1, NEMP1, BEX2, MAP9, TMEM200A, IFI27L2, CYP3A7-CYP3A51P, HIP1R, DHX40, DDIT3, CCPG1, ZNF311, KCNAB2, VASN, RPL4, PIEZO1, EIF2B1, DKK1, TMEM67, FAR1,
DNAJC16, SEPTIN11, PLEKHF1, PDPN, COBLL1, MDGA2, SOCS3, SH3BP2, TXLNB, PCED1B, SYT1, GBP2, IL20RB, DMRTA1, RNF10, FUOM, LRMDA, PTRH1, STX2, SPACA9, ANKRD50, ERP29, MLXIP, PIK3C2G, ACSS3,
GALNT17, INSYN2B, DNAH6, ALDH7A1, ITGA10, CDH18, CD55, SERPINB8, PLEKHN1, MARCKS, GTF2H3, PCK2, TMEM256, TNFRSF11A, EP400, WDR45B, ENPEP, PDE10A, MED12L, CLEC9A, SH3BGRL, SLC3A2, S100A6, GRID1, AARS1,
FRMD3, SPRR2D, P4HB, ITGA4, TPBG, ARHGEF9, OR2J3, STEAP2, RPRML, ASNS, DNAH11, RPL10L, FMO3, ZNF70, SHISA3, COL6A1, YBX3, SUMF1, IFRD1, MORN4, RIBC1, HOXB9, ACTN2, RPL39, SPATA20,
SCN9A, SLC38A2, SCGB1A1, C14orf39, GDA, MAN1A1, NCKAP1L, BEX5, KLHDC7A, AKR1C3, GBA3, CHEK2, VEGFA, PPM1M, IFT57, FGF9, CCDC200, HSPA5, GJD4, TRIML2, EGF, FBXW8, DYNC2H1, CDKN2A, OGA,
ZIC1, SH3GL3, PARM1, ARHGAP40, PCNX2, GULP1, GPT2, VPS37B, FLYWCH1, SEL1L, IFT43, SPX, TTLL7, S100P, PTPRM, AKNA, PPP1R9A, KIF1A, TBC1D32, AFDN, LIPE, GLT1D1, NIBAN1, NAA11, DIAPH1,
IL40, NPFFR2, HAS2, SGTB, ERBIN, WARS1, SLCO4C1, GABRG1, TMBIM6, LZTFL1, THTPA, GLCE, CSP2, JDP2, SEPTIN9, PTPRC, MAGEA4, C4orf54, FBRSL1, FAM204A, IFT46, BDNF, CD81, RBMS3, SV2A,
LHX8, CARD16, PJA1, IL21R, HEXA, NCKAP5L, CACNA2D4, XG, WDR17, SAMD5, GRIA2, AOAH, PCDHGC5, CCN3, VIM, PAAF1, CLIP1, IER3, SHMT2, SP7, PYGL, ICOSLG, FCRLA, ADAM21, TMEM234,
FAH, TAL2, CD109, PPY, MCF2L, PCDH18, COLGALT2, LPAR3, CLDN1, TCEA1, LMAN1, ADGRL4, FBXL20, ENTPD5, PRRG1, PSMD9, ITGA1, ARL6IP4, IQUB, MLF1, ANTXR2, ALDH1L2, LCN1, CACNB4, ANKLE2,
L2HGDH, GART, NCOR2, SLC12A7, SYNE1, LOC101928965, RPS12, TINF2, CCDC85B, MYH15, KDM4F, GRID2, NLRP5, FXYD6-FXYD2, MXI1, DCAKD, PAPPA2, GRN, STK32A, CPB2, KLHL4, GRIA4, ZNF26, TGFBR2, PRKAR2B,
MPP7, TMEM207, PTPRJ, IGSF10, MYCBP2, ZNF662, IBTK, APOB, CHP2, ZNF664, NIT1, NEIL3, TMEM120B, CEP120, OXCT1, MECOM, IRF4, FAM241A, GLMN, CACNA2D3, WDR31, RFX3, NR2F1, PDE4B, FYCO1,
MYH10, NAB2, ADAMTS5, PIGO, PITPNM2, BCAT1, IMPACT, RNF125, MMP11, LCA5L, ACVRL1, CARS1, OSCP1, PHLDA1, OGFOD2, NUP62CL, DGCR6L, VNN2, NKX6-1, GALNT3, FAM107B, CCNY, EDA2R, DCT, TRHDE,
ZFAND1, ICAM2, GJA1, PNPLA1, PELI2, NLN, RPGR, PIGS, PTN, MILR1, BCL2L13, IMMP2L, TBCA, CD99, ATL1, PTGR2, COG1, PLEKHO2, ARL4A, SCIN, ABCB4, ASTN1, CPM, SLC9A9, CCDC102B,
MMP12, AHR, LHX9, PLEKHA5, ZRANB1, TRIB3, SLC16A1, FBXL13, IQCF6, NDUFAF1, ADPRH, SATB1, CATSPER2, ATP2B1, ZBTB25, TGIF1, PAIP2, SMAP2, KYNU, RERG, AASDH, SPIRE1, HDX, RPS23, GPR83,
TMEM154, ZNF385D, ANGPT2, ACAD11, POP5, PKNOX2, IL1RAP, CLSTN1, CYP4F2, CDC42BPB, SLC1A1, SLIT2, OR7C1, PPP6R2, RBCK1, ATOSB, MYO18A, C12orf57, SLC39A8, RPH3AL, CUEDC2, GABARAPL1, TSKU, GOLGA3, GABRA5,
PRSS12, GNAQ, FBXO32, LILRB5, LITAF, APRT, APOBEC3G, RGMB, LRRIQ3, CNTNAP3B, PARD6G, SH3BP5, ATP1A2, OXLD1, TSPAN31, PDGFRB, TEX13A, QKI, CHRFAM7A, TVP23C-CDRT4, MAP4, DZIP3, PSMA1, SREBF1, CALHM1,
SLC15A4, ARMCX4, NCOA7, ELOVL7, DNAH10, KCND2, INHBE, PIK3CG, FGFRL1, NXF2, CCDC181, GRAMD2B, OGFRL1, KMT5A, ARMCX2, DOCK3, NEBL, CA8, GSTO2, VSIG8, HDAC9, PXDN, ARHGEF2, HYOU1, MMAB,
DOCK11, ULK1, BMERB1, LVRN, SLC7A11, GRB14, TATDN1, PTPDC1, MPP3, EFNB1, LGALS3, JSRP1, MEF2C, FASN, PARP8, CORO2A, VPS33A, CPLANE1, MBNL3, PTPRD, MTRFR, ABCA13, NLRX1, DPCD, WIPI1,
B3GNT4, PXMP2, SH3PXD2B, ALCAM, RPS3A, MPRIP, CLMN, GSDMB, CEP290, RGS2, PCDHB14, GSN, ABCC1, HERPUD1, LMNTD1, SESN2, LRRC38, HPGD, DUSP6, ERAP2, AP4S1, OR5H2, NOL9, ECE1, ADAMTS1,
PTGER3, TMEM175, TMTC2, MCTP1, HTR1B, SLC43A1, RNF215, PRKD1, LRRC31, LARP6, TPPP, CNTN4, AGA, BEND4, MFAP2, TFB1M, CAMK4, SNX24, ANKRD7, MRC2, CRACD, JAM2, VAT1, IL13RA2, PRKAR1A,
SPMAP2, SRFBP1, ELL2, APOBEC3F, SOX5, CTCFL, BCAS3, PFKP, BBS1, ETV1, ADAM15, PRSS2, KLHDC7B, LRRC7, TPM2, AP4E1, LTA4H, SPRY2, FOSL1, ANKRD11, GRK3, SLPI, PRR16, ALDH6A1, FLVCR2,
PPP1R26, MYO7A, CFAP45, NRXN1, SLC1A2, TAOK3, KNTC1, CD52, RERGL, VEGFC, TOX4, CFHR3, SLC22A17, EMB, MBD4, COL4A5, TCP11L2, RILPL1, MPHOSPH9, SMYD3, LPAR1, TUBE1, TMED2, BET1L, CYP2C9,
SIL1, KCNG1, YARS1, KAT7, CSRNP3, MAN2A1, UNC5B, ETV4, TRMT10A, RABAC1, GLB1, AGTR1, RGS3, DEUP1, B2M, TCF7L2, SCARB1, SH3BGRL2, SPANXD, ABCA6, GALNT1, FHAD1, PRSS58, ARHGAP26, SMARCC2,
TMPRSS15, STK10, CAMTA2, ZXDA, CCDC71L, METTL15, ATXN2L, PPP1R18, TAF15, SPG11, TPK1, TRIOBP, PDZD7, EIF1, P2RY1, IGSF8, MRPS27, CBY1, DNAAF11, SLCO6A1, PRKG2, KCNMA1, PROSER3, LUM, HYDIN,
ZNF334, TNFAIP6, RPL22, ANKRD22, CDNF, SRPX, FOXK2, BCKDHB, DDX55, LURAP1L, DOCK10, RPS24

Decreased expression (842):
NPTX2, P2RX5, FUNDC2, SUSD5, PRICKLE1, SESTD1, TMT1A, KIAA0040, YWHAQ, SLC1A3, SLC46A3, SHMT1, MANEAL, CDK14, SIRPA, SRC, CYB561A3, GYG2, PRADC1, MTA3, TTK, ZNF443, CTSE, SMAD6, GORASP2,
KLF5, RAB10, RFK, PARD6A, EBF1, ADGRG2, ATOH8, SPTB, BAZ1B, MREG, SLC30A3, COQ8A, TEX261, CT45A10, PTGES, SMIM10, NDUFB2, FSCN3, PKDCC, TEX19, CCDC93, MCUR1, SGCD, CIB2, CCT6A,
ZNF136, SLC39A1, KANK1, TSLIG3A, LHX1, UXT, WASHC5, GNAL, SLAMF7, GOLGA6B, FOXA2, HMGB1, GTF3A, EIF5B, EHBP1, ELF3, METAP2, GPC3, GPR157, PTGIS, BMP4, GALM, KIF18A, SHISAL1, VPS54,
WDR33, GTF2I, SGO2, NUP35, FANCB, RNF144B, TFDP1, PSMD1, LBR, KRT72, MED4, B3GALNT1, IMPG1, USP15, MERTK, UBB, PALLD, AQP4, IL36B, TRIM6-TRIM34, CLRN3, CILP, WDFY1, FSTL3, SLC16A11,
CCT4, ZCCHC12, PLEKHA6, NUP58, NGFR, LAPTM4A, IGFL3, KCMF1, MAGEF1, MARCHF2, GDF3, APLF, EIF2B4, ANK1, CTDSPL, DNAJC5, HPSE2, SDC1, KIF3C, ZNF618, NCAPH, RPS27A, SMARCA4, AFF3, SLC37A1,
IQGAP2, PARP16, WASF3, TMEM214, SHROOM3, SCN4B, TNFSF9, NDUFAF6, CHMP4B, LAPTM4B, MMP24, MAPK9, HTATSF1, CRIM1, TTYH3, NAP1L5, CEMIP, SF3B6, MTIF2, TMEM100, EIF2AK2, ZNF503, TMEM127, PANK1, KRT75,
CHAF1A, RNASEH1, ORC4, HOXA9, ITGB1BP1, SOD2, RANBP6, NUF2, ABCC2, IGFBP2, SAPCD2, IRX3, AUTS2, UNC50, MYL9, TRARG1, GEN1, ORMDL1, ARL4C, ATG9A, ARHGEF7, TONSL, GPR162, ZSWIM5, EPOP,
CTPS2, PRXL2A, ZFHX2, MAGEA8, DNAJC10, ATP6V0E2, NEK2, SFRP1, IL23R, SYK, DLX6, APH1A, RAB17, NYNRIN, TECTB, AUP1, BTBD2, WDR62, STRN, GLP2R, SF3B1, PLOD3, GINS1, SPC24, AP1M2,
USP2, BCAP31, ARHGEF5, ANGPTL2, IMMT, KPNA3, PLAC1, CNNM4, ABCB6, PTPRA, MUC13, ZNF563, PAX2, TLK1, ACTR1B, CCL26, CNOT11, VARS2, CBX3, PHF14, EML4, TUBA4A, LHFPL6, MCFD2, CUL4A,
SRRM3, KCNA1, DHX57, TBC1D2B, DUS4L-BCAP29, ECT2, TPP2, CRIPT, EPHB3, B3GNT3, RHOQ, TOP1MT, DBNDD1, CPSF3, TMUB1, TTC7A, LGR4, ARPC4-TTLL3, STARD7, IRAK1, POLR2K, ATP6V1C1, COX7A2L, CRH, SEMA3F,
DIXDC1, FAM149A, OAS1, MYT1L, PSMC2, DENND5B, NPRL2, TRAPPC12, HOXA10, PDE4DIP, H2BC12, ATAD2, MDH1, CCT3, DSCC1, FAM153A, NUDT15, KDM1A, SDR9C7, COL4A4, AIFM1, OBI1, HADHB, BAMBI, BRSK2,
DHX9, ILDR2, MGAT4B, NUP155, KMT2E, CYP4V2, RASSF10, IER5, NOL10, TTC31, CLDN4, AKR1B10, ACVR1, SGSH, BMPER, XRCC5, HES6, COPS8, DMTN, CDIP1, PAX5, HADHA, RNF25, RNF216, UQCC1,
WNT5A, VRK2, GDI1, PCSK1N, SLC29A1, IL1R1, ASXL2, LIMS1, C11orf86, RACK1, TMEM185B, PNO1, RDH14, SACK1A, TIMCC, SOX2, IARS2, INHBA, MSH2, PSPC1, SCGB2A2, PPP1R14C, AFF2, KLHL9, AGPS,
CCN6, LDAH, AP3D1, H2BC6, HEY2, SELENOP, DDAH1, MPHOSPH10, CCDC3, CREB3L3, ALX4, NUP62, CCNE1, PPM1G, RNF144A, SMIM29, FAM168B, LYPD6, UBQLNL, ARHGEF6, MOB4, NHSL3, MCAM, WWC1, CCL2,
NFKB1, PTPRU, ANAPC1, HOXD1, AZIN1, GOLGA8F, REM1, MISP, RECQL4, INHBB, PYROXD1, DHRS2, TCF7L1, CXCR4, SLC35F6, FAM3A, MAGEA3, TEK, DAPK1, ARPC5, PPP2R2B, TLE1, FBXL6, SMC6, MSRB3,
HSPH1, IFFO1, ZNF813, SLC4A1AP, KIF2C, EIF4E2, COL8A1, GNPDA1, AFTPH, EDNRA, HNRNPLL, ERCC3, PTGS1, SQLE, TOPBP1, GTF3C2, R3HDM1, TP63, SUCLG1, DDX1, CCDC73, PDS5B, SLC4A2, VAMP8, MATN2,
SLC6A12, GMCL1, SYNPO, ANKRD33B, KIF18B, CERS4, RARB, ITGB3, H3C7, RBM38, IGFL1, UFC1, RIN2, SERPINB9, CYP26B1, C1GALT1, DUSP11, MRPL19, NLRP2, MAGEB1, TM4SF1, VAT1L, BCAM, CT45A1, F2RL2,
SERBP1, MAGEA6, UBXN4, MOB1A, RALY, SLC9D1, OST4, KCTD14, IDH3G, HOXC12, HJURP, ATP6V1E2, PDGFRA, BBOX1, ANXA9, SCD5, PRDX2, TXNDC9, DNMT1, HOXB13, NOP2, NEXN, JPH4, POU3F3, RPE,
ZNF335, WDR43, GIPC1, PLAAT2, HLA-F, TDRP, MRPL33, ERGIC1, FOXF1, CD93, DNAAF5, NCAPG2, HS6ST1, TBC1D3, REPIN1, EBF2, TLX1, ITSN2, NAGK, HDGF, ANLN, ACTR3, RPS7, GPR180, POTEF,
PLAT, UCK2, IPO5, CYP1A1, PLCE1, FIRRM, TMEM117, CPNE3, EXO1, XYLT1, ACOD1, NFE2L3, NOP58, TOR4A, FXYD3, THADA, EPB41L1, ZNF638, DDX18, PPP1CB, C1orf115, SDC3, RBMS1, CCDC138, PSMD14,
SLC25A32, USP39, NRBP1, BRCC3, TTLL4, GRIN2D, SLC5A6, SCLY, PREB, PELI1, ZFP36L2, MICOS10, CYB5B, GGT5, CPSF1, ENOSF1, FAM222A, ETNPPL, GPC4, MRPL35, SLITRK1, SLC7A7, RNF103-CHMP3, ARHGAP31, MEMO1,
LY75-CD302, GEMIN6, GLTPD2, FBLN1, CHD3, UGT2B7, PLS3, ZHX3, HMGB3, MIER3, PNPT1, MAF, C1orf94, SLC35B4, ATP5MC3, CTSZ, KDELR2, SMC4, CPNE2, OBSCN, GAB4, ZDHHC6, POLR1B, GRHL1, CEBPZ,
PBX1, KRT71, ONECUT3, TRIM50, TNFSF12, SBDS, RAP2A, RHOV, VBP1, MPV17, VPS45, URGCP, RFC3, TP53RK, TRMU, ZNF799, NPTXR, AKR1B1, CD44, TGFBR3, C1QTNF6, MSL3B, PKLR, CD70, BSND,
HOXC4, SULF2, TBC1D9B, PLAAT5, KHK, MUC6, ISG20L2, ATP1A4, CCNB1, TIA1, DIAPH3, SUGT1, ARPC2, MRPS31, CNNM3, PSMG3, MOGAT1, NDUFS1, HSPA12B, RTN4RL1, STAU2, ANXA3, RHOB, STOX1, COL1A2,
OR56B2, COX5B, FOXRED2, TENM2, CSNK1G2, MRM2, EMP2, FAM78B, IL36RN, TRIM7, TMEM97, CASP2, SLC25A13, CSMD2, SSC4D, MYLIP, BBS5, WDCP, FAM110D, ALS2, WWOX, RTN2, HOMER3, FCER1G, IWS1,
TGFBRAP1, ATAD2B, PTGFRN, SAMD1, RBM28, RIPK3, ANXA4, SPATA2, DNAJB2, MAML1, SLC12A8, CATSPERT, SAP130, MSANTD1, NSDHL, TRIB2, CAPN8, E2F6, PRAME, SOCS5, ELFN2, PRR33, ANTXR1, THEM6, MAFA,
ISOC2, ACTR2, PIAS1, C1QTNF2, BABAM2, MBOAT2, COBL, CC2D1A, KCNJ15, GOLGA7B, MTUS2, HAT1, AURKB, FHL2, H3C13, PTCD3, HEYL, SORBS2, ATL2, CCT7, SLC26A11, EIF2AK3, PCBP1, ENHO, ENC1,
MMP24OS, CCDC15, EPS8L3, LAMTOR2, MAGEC1, CCZ1B, CIAO1, DCTN1, HNRNPUL1, C1QTNF1, TJP2, CABLES2, MAGEA1, YKT6, SSR4, HEATR3, SPMIP3, ZNF703, PDIA6, GPN1, TUBB4A, RNF130, IKBKG, UBXN2A, MSH6,
ADI1, PERP, EPB41L4B, FGF14, GPATCH11, SUPT7L, HDAC1, GPRC5A, MARCHF7, ATG16L1, LTBP1, DHX15, ST3GAL5, ZDHHC7, SLC30A6, UBE2C, RAB1A, PAPPA, CLASP1, MEDAG, SMG7, JCAD, BCL6B, NTN1, DOCK8,
UBL4A, ZNF555, OLA1, INTS7, BOP1, BIRC3, PUM2, S1PR3, EHF, COL12A1, TLR3, APCDD1, ZNF423, LRIG3, SNX17, LYPLA2, S1PR5, TBC1D28, ILKAP, ROCK2, ZNF556, L1TD1, PEDS1, CD24, LAMTOR1,
KCNIP3, HSBP1, UQCR11, OTX1, CCR3, ITM2A, C1GALT1C1, HYAL4, TGOLN2, POMZP3, LEF1, ENPP6, CKAP2L, TRIM55, SSB, CCM2, SPAST, MYBL2, SNAP23, TNS3, CSF2RA, ABCD3, SLC10A3, TACR1, TMEM176B,
KBTBD6, INTS8, TENT5B, BARX1, NUP43, MMD, NCKAP5, LHX2, ZC3HAV1, TMEM54, PRKCSH, PRKD3, SNRNP200, UBR3, GSTM4, XRCC2, STAT1, NAXD, KCNK1, RNF43, SCAMP5, SERPINA5, CHCHD2, LMO1, TLE5,
PVALB, SUMO1, FZD7, LOXL3, IL34, CREG1, PRPF40A, RAB6B, NR5A1, CD8B2, CCDC169-SOHLH2, HEATR5B, WNT6, RTL8C, KIDINS220, FARP2, PCDH15, PPIG, SLC25A12, MALT1, ITGB4, ZHX2, HMGCS2, RPS6KA1, BCL2L11,
MCCC2, CCDC34, B3GLCT, SEPTIN2, ZNF44, GUCY1A1, MAP4K3, FRMD8, FGF13, CNN3, CALM2, ZNF704, GDPD2, PMVK, SLC5A12, ARHGEF11, PLPP3

Set: GSE148657_2_v_1_cd44_human
cd44 wt hs578t rep cell line breast cancer status wild type vs cd44 ko hs578t rep cell line breast cancer status knockout (RummaGEO, )
Study: GSE148657
Link: https://rummageo.com/term-search?q=GSE148657
